Organism: Homo sapiens
Source: CM4AI KOLF21J CRISPRi Gene Perturbation Atlas, Harmonizome

Up-regulated genes (206):
CNOT4, CSF1R, GEN1, SLC16A2, SLC36A3, FN1, FKBP9, RANBP3L, NSMF, ENTHD1, EFCAB7, NQO1, NOL10, C5orf46, AMER2, CIROP, TCP11X1, C1QB, ADH1A, KCNF1, VSIG10L2, TMEM168, PEAK3, ARHGEF7, AGAP2,
SHISA8, GABRQ, CEMP1, MOCOS, ZNF705D, LMNTD1, RHEX, GTF2H5, SCAMP5, SERPINB3, TESPA1, KCNT1, HRH1, UBE2U, C17orf107, KLHL6, SLC6A12, PCDHB11, TAS2R41, APOL6, TLE2, MINAR2, RGS13, CDH17, PGBD1,
SLURP2, ACTL8, ASB17, CHRNA10, NIPAL4, RASL11A, TGM6, NR1I2, H4C15, PTCRA, FTL, MUC20, IL33, VTA1, MMRN1, ATP6V0D2, HYOU1, C6, ODC1, ANKRD1, THBS2, ZNF224, TMEM215, CCNI2, DENND10,
TREML2, HAS1, GFI1B, HLF, NOBOX, RERGL, DYDC1, CPNE6, TTC9B, HEYL, CCDC70, HHIPL2, AARS1, MSLN, FAM216B, TACC3, ASB4, SLC26A1, HTR1F, HTD2, SP7, ST18, PCDHGA4, MIP, UBXN1,
OR52N1, KRT13, H2BK1, GHRH, H4C14, DNAAF1, VCX, ASB2, GBP6, COL4A5, H3C13, MAP7D2, PRR19, SF3B1, DRD2, CCR1, WASF2, PPIP5K2, RGS8, CLEC14A, TNFSF18, HAAO, MGP, PRR35, TMEM238L,
ZFP92, NAT2, PCDHGB1, GRAPL, GOLGA8R, SKOR1, GPR61, DAB2IP, SYCP2, ALDOB, DENND6B, CCL3, ABCA10, HCRTR1, EXTL1, LTB4R2, TAS2R5, GRIK3, ODF1, TMEM61, LRRC43, NELFB, ZNF662, GUCY1A1, FTH1,
CARD6, HES7, UQCR10, MAJIN, KCNN4, ATOH8, NCAPG, ASB12, PSMF1, TNFRSF19, DECR2, CIMIP4, TMIGD3, SPINT4, TENM3, RGCC, NDRG1, ERMN, SRXN1, FCAR, C11orf42, FGF17, MAP6D1, TRIM7, ZNF211,
LY6G6C, TFAP2A, RNASE6, FAAP20, OTOR, FAHD2A, DEFB108B, SLC38A3, ODAPH, FOSB, RP1, LOC124901449, ACTC1, SMIM23, IRAG2, HTR1B, ANKS4B, PSD2, CRIPT, NPAS4, SLC6A18, SYTL4, CNTF, DYTN, HSF5,
KNSTRN, GP5, CELF3, PGLYRP3, IGF2, PADI6

Silenced gene: C9orf72
